kawain-7369
Homo sapiens, Harmonizome dataset CMAP Signatures of Differentially Expressed Genes for Small Molecules

Set type: small molecule perturbation
Association: gene-small molecule associations by differential expression of gene following small molecule perturbation
Measurement: gene expression by microarray

Increased expression (100):
FGFR1, GPR161, WDR25, PTPRR, TNS1, PGLYRP4, C1orf21, WWOX, SHISAL1, GGA2, ZMIZ2, CREB3L1, NPPB, ESRRG, DLX2, ASTN2, ZNF529, WWP2, TINAGL1, EED, C9orf40, ZNF442, MRPL57, OASL, THRB,
SUGP1, TAGLN3, PDGFA, MDFIC, TAOK2, KLHL4, CLDN17, NAAA, PGPEP1, DOK4, PMP2, DOCK5, NDP, ATAD5, ST7L, FBXO21, G3BP1, RIN3, IL17RA, ZNF197, ATP2B2, PVT1, TJAP1, SPOCK3, TAPBP,
PATZ1, KCTD14, PCDHGB5, PAX2, RRBP1, SRSF5, DENND2D, NHERF2, ZNF768, RAB3IL1, ADGRL1, KLHL29, TFAP2C, RBFOX1, ETV1, BRCA1, CASP1, EML3, ZKSCAN5, FAM120C, ANGPT4, GCGR, ZNF783, PRORP, GPATCH2L,
ARHGEF10L, SEC14L2, MFHAS1, OLFML2B, DCTN1, TREX1, PLA2G15, SH3TC2, ZNF222, PLXNA3, TMCC1, HOXC4, TAOK3, SETD1B, YTHDC1, SMG1, SOX13, IFI44, ORC5, MMP9, PDLIM5, ZNF276, ERAP1, SMARCA2, EIF4G2

Decreased expression (99):
- CLDN15 (claudin 15)
- ADGRF1 (adhesion G protein-coupled receptor F1)
- TMEM53 (transmembrane protein 53)
- EN2 (engrailed homeobox 2)
- MANBA (mannosidase beta)
- SCEL (sciellin)
- EPPK1 (epiplakin 1)
- CRYBB2P1 (crystallin beta B2 pseudogene 1)
- CDH7 (cadherin 7)
- CLEC10A (C-type lectin domain containing 10A)
- CYP2R1 (cytochrome P450 family 2 subfamily R member 1)
- VEZT (vezatin, adherens junctions transmembrane protein)
- PPP4R3B (protein phosphatase 4 regulatory subunit 3B)
- IFIT2 (interferon induced protein with tetratricopeptide repeats 2)
- SLC37A1 (solute carrier family 37 member 1)
- LINS1 (lines homolog 1)
- ZNF668 (zinc finger protein 668)
- NT5DC3 (5'-nucleotidase domain containing 3)
- PHKG2 (phosphorylase kinase catalytic subunit gamma 2)
- LRRC61 (leucine rich repeat containing 61)
- FBXL15 (F-box and leucine rich repeat protein 15)
- GATA6 (GATA binding protein 6)
- ZNF480 (zinc finger protein 480)
- SPEG (striated muscle enriched protein kinase)
- AHDC1 (AT-hook DNA binding motif containing 1)
- RAB20 (RAB20, member RAS oncogene family)
- ANKRD40 (ankyrin repeat domain 40)
- RAC3 (Rac family small GTPase 3)
- FHOD1 (formin homology 2 domain containing 1)
- ZNF571 (zinc finger protein 571)
- MT1M (metallothionein 1M)
- DSPP (dentin sialophosphoprotein)
- NR1H3 (nuclear receptor subfamily 1 group H member 3)
- CARD8 (caspase recruitment domain family member 8)
- EDC4 (enhancer of mRNA decapping 4)
- STARD5 (StAR related lipid transfer domain containing 5)
- ZNF862 (zinc finger protein 862)
- CLDN14 (claudin 14)
- FGD6 (FYVE, RhoGEF and PH domain containing 6)
- ZFAND3 (zinc finger AN1-type containing 3)
- MB (myoglobin)
- ABHD17B (abhydrolase domain containing 17B, depalmitoylase)
- SERTAD3 (SERTA domain containing 3)
- ELSPBP1 (epididymal sperm binding protein 1)
- HEMK2 (HemK methyltransferase 2, ETF1 glutamine and histone H4 lysine)
- ZNF385D (zinc finger protein 385D)
- RPP25 (ribonuclease P/MRP subunit p25)
- USP27X (ubiquitin specific peptidase 27 X-linked)
- GPRASP1 (G protein-coupled receptor associated sorting protein 1)
- PTGS2 (prostaglandin-endoperoxide synthase 2)
- TMEM183A (transmembrane protein 183A)
- CAPN5 (calpain 5)
- FAIM (Fas apoptotic inhibitory molecule)
- H2AC17 (H2A clustered histone 17)
- URGCP (upregulator of cell proliferation)
- NOTCH1 (notch receptor 1)
- BAG4 (BAG cochaperone 4)
- CRYBA2 (crystallin beta A2)
- C1QTNF1 (C1q and TNF related 1)
- SRD5A3 (steroid 5 alpha-reductase 3)
- TMC5 (transmembrane channel like 5)
- UNC119 (unc-119 lipid binding chaperone)
- CBY1 (chibby 1, beta catenin antagonist)
- CDON (cell adhesion associated, oncogene regulated)
- EPHA4 (EPH receptor A4)
- PTDSS2 (phosphatidylserine synthase 2)
- CPED1 (cadherin like and PC-esterase domain containing 1)
- ZNF629 (zinc finger protein 629)
- WWC2 (WW and C2 domain containing 2)
- TMEM177 (transmembrane protein 177)
- DNMT3B (DNA methyltransferase 3 beta)
- SNTA1 (syntrophin alpha 1)
- ZMAT5 (zinc finger matrin-type 5)
- SOX12 (SRY-box transcription factor 12)
- C1orf159 (chromosome 1 open reading frame 159)
- ALDH3A1 (aldehyde dehydrogenase 3 family member A1)
- TMEM156 (transmembrane protein 156)
- MYL5 (myosin light chain 5)
- TMEM212 (transmembrane protein 212)
- HOXB9 (homeobox B9)
- RUNX1-IT1 (RUNX1 intronic transcript 1)
- KRT34 (keratin 34)
- TSC22D4 (TSC22 domain family member 4)
- MYLK (myosin light chain kinase)
- PRKX (protein kinase cAMP-dependent X-linked catalytic subunit)
- MLYCD (malonyl-CoA decarboxylase)
- BSPRY (B-box and SPRY domain containing)
- FAAP24 (FA core complex associated protein 24)
- H2AC14 (H2A clustered histone 14)
- SLC12A8 (solute carrier family 12 member 8)
- GAMT (guanidinoacetate N-methyltransferase)
- SECTM1 (secreted and transmembrane 1)
- DEF6 (DEF6 guanine nucleotide exchange factor)
- PTPN9 (protein tyrosine phosphatase non-receptor type 9)
- BDNF (brain derived neurotrophic factor)
- CLSPN (claspin)
- TMEM8B (transmembrane protein 8B)
- PLEKHA6 (pleckstrin homology domain containing A6)
- PARP16 (poly(ADP-ribose) polymerase family member 16)
